Set: LJP006 MCF10A 3H-mitoxantrone-3.33
Species: Homo sapiens
Database: Enrichr library LINCS L1000 Chem Pert
Set type: genes differentially expressed after treatment with a drug or compound
Resource: https://clue.io/

Up-regulated or higher (50):
- ARL6IP5 (ARF like GTPase 6 interacting protein 5)
- ASMTL (acetylserotonin O-methyltransferase like)
- ASPN (asporin)
- BAMBI (BMP and activin membrane bound inhibitor)
- BGN (biglycan)
- CDH1 (cadherin 1)
- CDH2 (cadherin 2)
- CDKN1A (cyclin dependent kinase inhibitor 1A)
- CILP (cartilage intermediate layer protein)
- CKB (creatine kinase B)
- CLEC7A (C-type lectin domain containing 7A)
- CXCL2 (C-X-C motif chemokine ligand 2)
- CXCL8 (C-X-C motif chemokine ligand 8)
- DAZAP2 (DAZ associated protein 2)
- DDAH1 (dimethylarginine dimethylaminohydrolase 1)
- DNAJC12 (DnaJ heat shock protein family (Hsp40) member C12)
- EGR1 (early growth response 1)
- EHD3 (EH domain containing 3)
- FOS (Fos proto-oncogene, AP-1 transcription factor subunit)
- FOSB (FosB proto-oncogene, AP-1 transcription factor subunit)
- GADD45B (growth arrest and DNA damage inducible beta)
- GNAS (GNAS complex locus)
- H2BC12L (H2B clustered histone 12 like)
- ICAM1 (intercellular adhesion molecule 1)
- IFI6 (interferon alpha inducible protein 6)
- IL1B (interleukin 1 beta)
- JUN (Jun proto-oncogene, AP-1 transcription factor subunit)
- KRT18 (keratin 18)
- LIMCH1 (LIM and calponin homology domains 1)
- LXN (latexin)
- ME1 (malic enzyme 1)
- MMP12 (matrix metallopeptidase 12)
- MTSS1 (MTSS I-BAR domain containing 1)
- PAPSS2 (3'-phosphoadenosine 5'-phosphosulfate synthase 2)
- PLS1 (plastin 1)
- PMAIP1 (phorbol-12-myristate-13-acetate-induced protein 1)
- PTGS2 (prostaglandin-endoperoxide synthase 2)
- RGS4 (regulator of G protein signaling 4)
- RPL37A (ribosomal protein L37a)
- SERPINB9 (serpin family B member 9)
- SULF1 (sulfatase 1)
- TBXA2R (thromboxane A2 receptor)
- TFAP2B (transcription factor AP-2 beta)
- THBS1 (thrombospondin 1)
- TLR4 (toll like receptor 4)
- TP53 (tumor protein p53)
- TPGS2 (tubulin polyglutamylase complex subunit 2)
- TSPAN7 (tetraspanin 7)
- UCP2 (uncoupling protein 2)
- VCAN (versican)

Down-regulated or lower (82):
- ABL1 (ABL proto-oncogene 1, non-receptor tyrosine kinase)
- ADRB2 (adrenoceptor beta 2)
- AKAP13 (A-kinase anchoring protein 13)
- ANXA1 (annexin A1)
- ARID4B (AT-rich interaction domain 4B)
- ARL4C (ARF like GTPase 4C)
- B4GALT5 (beta-1,4-galactosyltransferase 5)
- BHLHE40 (basic helix-loop-helix family member e40)
- BMP2 (bone morphogenetic protein 2)
- CALML3 (calmodulin like 3)
- CAV1 (caveolin 1)
- CD24 (CD24 molecule)
- CDA (cytidine deaminase)
- CDCA4 (cell division cycle associated 4)
- CEBPB (CCAAT enhancer binding protein beta)
- CENPF (centromere protein F)
- CHD9 (chromodomain helicase DNA binding protein 9)
- CKS2 (CDC28 protein kinase regulatory subunit 2)
- CLC (Charcot-Leyden crystal galectin)
- COA1 (cytochrome c oxidase assembly factor 1)
- COL1A2 (collagen type I alpha 2 chain)
- DDIT4 (DNA damage inducible transcript 4)
- DEFA4 (defensin alpha 4)
- DICER1 (dicer 1, ribonuclease III)
- DNAJB1 (DnaJ heat shock protein family (Hsp40) member B1)
- DUSP4 (dual specificity phosphatase 4)
- DUSP5 (dual specificity phosphatase 5)
- DUSP6 (dual specificity phosphatase 6)
- EFNB2 (ephrin B2)
- EGFR (epidermal growth factor receptor)
- EIF5 (eukaryotic translation initiation factor 5)
- EPAS1 (endothelial PAS domain protein 1)
- EPHA2 (EPH receptor A2)
- FOSL1 (FOS like 1, AP-1 transcription factor subunit)
- GABRP (gamma-aminobutyric acid type A receptor subunit pi)
- GUSBP11 (GUSB pseudogene 11)
- HILPDA (hypoxia inducible lipid droplet associated)
- HMGA2 (high mobility group AT-hook 2)
- HOXA10 (homeobox A10)
- HSPA6 (heat shock protein family A (Hsp70) member 6)
- ID1 (inhibitor of DNA binding 1)
- IVNS1ABP (influenza virus NS1A binding protein)
- KLK10 (kallikrein related peptidase 10)
- KLK6 (kallikrein related peptidase 6)
- KRT23 (keratin 23)
- MALL (mal, T cell differentiation protein like)
- MAT2A (methionine adenosyltransferase 2A)
- MMD (monocyte to macrophage differentiation associated)
- MUC5AC (mucin 5AC, oligomeric mucus/gel-forming)
- MYC (MYC proto-oncogene, bHLH transcription factor)
- MYRF (myelin regulatory factor)
- NELL2 (neural EGFL like 2)
- NET1 (neuroepithelial cell transforming 1)
- NFIL3 (nuclear factor, interleukin 3 regulated)
- NR3C1 (nuclear receptor subfamily 3 group C member 1)
- NRIP1 (nuclear receptor interacting protein 1)
- PHLDA1 (pleckstrin homology like domain family A member 1)
- PLK2 (polo like kinase 2)
- PLPP3 (phospholipid phosphatase 3)
- RCOR1 (REST corepressor 1)
- RGS2 (regulator of G protein signaling 2)
- SASH1 (SAM and SH3 domain containing 1)
- SCGB1D2 (secretoglobin family 1D member 2)
- SCGB2A2 (secretoglobin family 2A member 2)
- SERPINE1 (serpin family E member 1)
- SLC35E2B (solute carrier family 35 member E2B)
- SLC5A3 (solute carrier family 5 member 3)
- SLPI (secretory leukocyte peptidase inhibitor)
- SMAD1 (SMAD family member 1)
- SMAD3 (SMAD family member 3)
- SNAI2 (snail family transcriptional repressor 2)
- SOX9 (SRY-box transcription factor 9)
- SPP1 (secreted phosphoprotein 1)
- SPRY1 (sprouty RTK signaling antagonist 1)
- STEAP1 (STEAP family member 1)
- SYNJ2 (synaptojanin 2)
- TIPARP (TCDD inducible poly(ADP-ribose) polymerase)
- TPSAB1 (tryptase alpha/beta 1)
- TPSB2 (tryptase beta 2)
- UGCG (UDP-glucose ceramide glucosyltransferase)
- VPS37B (VPS37B subunit of ESCRT-I)
- ZFP36L1 (ZFP36 like 1 zinc finger CCCH-type)
